Set: NFE2L2 KO MOUSE GSE48879 CREEDSID GENE 2834
Species: Mus musculus
Database: Enrichr library TF Perturbations Followed by Expression
Study: GSE48879
Set type: genes differentially expressed after knockdown, knockout, mutation or overexpression of the named gene
Resource: http://www.ncbi.nlm.nih.gov/geo/

Up-regulated or higher (235):
Kifap3, Mast3, RNA28S5, Id1, Frmd4b, Tlk1, Lbr, Trim63, Gna14, Slc5a2, Dpep1, Scarf2, Rpl7a, Ccng1, Nat1, Sult1c2, Rarres2, Ecm1, Eloa, C2, Klf15, Dusp1, Pitpnc1, Gabrb3, Zfyve16,
Aass, Tfrc, Nat2, Hmgcs2, Adra2b, Sh3bp2, Arhgef3, Polr3e, Cxcl9, Hspa8, Cxcl1, Tdrd7, Txndc5, Galnt3, Lrrn1, Ciart, Tmem169, Caprin1, Kynu, Herpud1, Gpt2, Herc2, Kcnj1, Tmem108, Vps41,
Sppl2a, Inpp5d, Cap1, Capn6, Uap1, Elovl2, Spin1, Gopc, Baat, Slc28a1, Ogn, Tom1, Abcd3, Slc2a2, Pdzrn3, Atxn7l2, Cpne4, Itpk1, Tbc1d14, Nphs2, Slc46a3, Podxl, Gja1, Opa1, Rgl1,
Tnfaip8, Gpalpp1, Ctsl, Dusp28, Mapk9, Hsd11b1, Nxt2, Ddit3, Idh1, Fbxl17, Tbc1d23, Nostrin, Cpm, Prelp, Xxylt1, Rlf, Slc22a5, Rasd2, Adamts9, Tmem64, Aplnr, Trim23, Nox4, Rnf169, Snai2,
Supv3l1, Slco2b1, Pds5b, Errfi1, Fam151a, Acaa2, Hsd3b2, Piga, Rsrc2, Sub1, Rgcc, Insc, Btbd2, Acss1, Gpat2, Samd9l, Agtr1a, Psme4, Plk3, Kl, Hpgd, Slc25a25, Clic6, Dlat, Bnip3l,
Pramel12, Sec23a, Tsku, Tspan2, Rmnd1, C1qtnf2, Arrdc2, Map10, Odc1, Slc51a, Lrig1, Dgkd, Bbs9, Tldc2, Ccny, Slc7a8, Gdf10, Igfals, Klhl32, Ccn2, Olfml3, Noct, Irs2, Ildr2, Zfp36,
Slc5a12, Tyw3, Olfml1, Rnase4, Dhx36, Sephs1, Veph1, Pkia, Cyria, Itgb6, Astn1, Orc3, Usp2, Lztr1, Ppp2r3a, Rbm45, B4galt5, Sbk1, Wnk1, Dclre1b, Per2, Itprid2, Col14a1, Zhx3, Cyp24a1,
Usp8, Susd3, Tbcel, Htra4, Pdk4, Ezh1, Gpr88, Klhl17, Per1, Arl5a, Acsm5, Xpot, Acmsd, Txnip, Mas1, Itprip, Cavin2, Eif4g2, Hspa2, Itch, Gna12, Nr1i2, Ccdc66, Acer2, Mcoln3,
Cog6, Lrpprc, Cebpb, Capn7, Mia2, Smpdl3a, Slc33a1, Fancd2os, Slc10a6, Dnajc6, Rerg, Kif20b, Clic5, Il22ra1, Sardh, Usp28, Xpnpep1, Sgk1, Acsm3, Sla, Septin11, Alas1, Tril, Ctnnbip1, Mccc2,
Gdi2, Slc39a9, Stat1, Met, Igfbp3, Ccl5, Igfbp5, Slc17a3, Thbd, Lpar3

Down-regulated or lower (282):
Actn1, Col8a1, Slc25a19, Pdp2, Chmp4b, Lmnb1, Ambp, Vtn, Meox2, Foxq1, Hoxa5, Prxl2b, Fzd1, Rsph1, Fxyd4, Cygb, MT2A, Slco4a1, Cbx8, Hspb1, Higd1c, Hsd17b2, Aspg, Smtnl2, Ahsg,
Havcr1, Itih4, Traf2, Id2, Polr1g, Ihh, S100a8, Btc, Cyp27b1, Apoc3, Scel, Cox7a1, URAHP, Rcan1, Bcat1, Rit1, Plekhb1, Angpt2, Dync1h1, Tesc, Corin, Loricrin, Sh3bgrl3, Stmn1, Tubb6,
Cyp7b1, Slc23a3, Cib2, Mgp, Alox5ap, Ten1, Timp1, Degs2, Mgst1, Rbpms, Cd9, Il1b, Tmem86a, Guca2a, Orm1, Lcn2, Mpped1, Ddit4l, Icam1, Krt7, Fam78a, Glul, Scin, Lmf2, Smim3,
Eif4ebp3, Hmox1, Cldn4, Pxmp2, Snai3, Aqp2, Fga, Krt23, Aqp4, Mat1a, Capg, Tbx10, Gamt, Sun2, Lrrc75b, Pebp1, Ndrg2, Nuak1, Kcne5, Tacstd2, Bst1, Pcolce, Cpe, Muc1, Wipi1,
Sod3, Bspry, Igfbp1, Polr2k, Tagln2, Tspan8, Sim2, Mpv17l, Pla2g7, Vps37d, Lgals3, S100a10, Nek5, Cirbp, Plp2, Pold4, Plekho2, Krt20, Tpbg, Tprn, Ssna1, Serinc2, Slc6a12, Cryab, Nccrp1,
Mkrn2os, Stat3, Saa1, Osr2, Macrod1, Pdgfa, Wdfy1, Ttr, Naxd, Cnksr1, Pla1a, Mpnd, Nuak2, Fgg, Eci1, Sbds, Gcnt3, Plau, Pf4, Cd14, Dus4l, Muc20, Parp3, Pbk, Chst9,
Slc38a3, Cldn3, Krt18, Cldn19, Anxa2, Arpc1b, Aoc1, H1f0, Phlda2, Apoc1, Sycn, Lamb3, Hpx, Rell1, Fst, Prelid2, C1qc, Anxa5, Dap, Bcl3, Psat1, Ppargc1b, Elf3, Hp, Cpn1,
Fam167a, Il34, Fpr2, Rab25, Iffo2, Commd5, Lrg1, Trim47, Csrp1, F2rl1, Cdhr2, Cdkn2b, Bex3, Serpina10, Slc16a14, Kmt2d, Tmem216, Bok, Ctsc, Ier3, Fam221a, Spire2, Ffar4, Tspan1, Amotl2,
Sptbn2, Spsb4, Foxc1, Itih2, Slc14a2, Pcsk9, Spata24, Psca, Ier5l, Irx1, Arid3a, Sprr2g, Lypd2, Alcam, Tgfb1, Ccdc120, Cdc42ep2, Hnf1b, Plet1, Tmem213, Orm2, Hdac7, Sik1, Tmem45b, Gstm1,
Aldh1a1, Them6, Rraga, Slitrk6, Irf8, Phlda1, Ccl28, Nupr1, Coa7, C3, Mrps6, Asb9, Eif4ebp1, Cdkn3, Fam107a, Tmem97, Vamp7, Gdpd3, Tspo, Ifitm1, Apoa1, F2, Ggct, Arg2, Elf5,
Hpd, Itih1, Ccn1, Pdilt, Apoa4, Tnfrsf12a, Stkld1, Apoh, Fa2h, Rrad, Nudt8, Gpc1, Jag1, Dnajc17, Hamp, Itih3, Egln3, S100a11, Gclc, S100a6, Phf21b, Rab3d, Yap1, Rassf7, Gadd45a,
Masp2, Gata3, S100a9, Bcap31, Tnfaip2, Cd24a, Fkbp5
